Gene set: BRD-K86838462
Species: Homo sapiens
Database: Harmonizome dataset LINCS L1000 CMAP Chemical Perturbation Consensus Signatures
Set type: small molecule perturbation
Association: gene-small molecule associations by differential expression of gene following small molecule perturbation
Measurement: gene expression by L1000 assay

Increased expression (313):
RPS6, ELK1, VEGFB, RPS21, MBOAT7, MEX3D, ACTN1, SLC26A10P, MYO5A, RPS3A, ARHGAP35, RNPEPL1, FAM53B, ALDH1A1, NAB2, ATP2B4, SELENOW, SV2A, IL4R, KDM4B, SPHK2, SBF1, RAPGEFL1, REEP2, RPL22,
GPR137, NPHP4, CAND1, OGFOD2, PITPNM1, KDM5B, BICRA, IGFBP5, DTX3, SNRPF, INTS11, HIF3A, RPL28, LY6D, WHR1, LSM14B, TAF6, IQCE, OAT, RALGDS, FBXO46, GFI1B, ENO2, SCAMP5, TUBA4B,
HDAC2, RNF31, MAP2K2, STX4, TCEAL9, BAZ1B, SNPH, EVL, CLASRP, PDIA5, GALT, SIPA1L3, NMB, DRC9, PIEZO1, PLCH2, GABRD, PMAIP1, LRRC23, VSTM4, DNAAF5, VRK3, USP20, LRFN4, PCSK1N,
ZNF444, FLNA, WNT5A, ZBTB39, PLEKHM2, RNF208, PRUNE1, MYH7B, SYMPK, CDK20, CPSF1, MAN2B1, CTDNEP1, PALLD, POLG, SOCS1, LRRN2, PHKB, PIERCE1, KDELR1, ADGRG3, GNB5, PCBP3, CS, KCNJ6,
FURIN, BMP8A, TCF7L1, MMP14, CBLC, OBSL1, GPR162, LRRC1, ZDHHC18, PGCKA1, ANKRD6, SF3B4, DCAF10, MCOLN3, NBPF10, MMP12, H6PD, PHYHIP, AGAP2, TOP2A, RAB23, TSNAXIP1, PIP5K1A, ETHE1, WNT4,
DUSP1, GSTP1, MED9, MZT2A, KCNH2, LRP1, SINHCAF, NLRP2, KDM5C, UCP3, PNMA8A, NUMA1, H2AX, RASGRP1, AKR1B10, OCRL, ADAMTS13, HOXB3, ATP13A2, CEP68, TMBIM1, CIC, RXRA, MAP1S, IGF2BP2,
RPL6, PAMR1, STRN4, GNB2, COL7A1, POR, UCKL1, DPF1, SYNGR3, PALM, STK25, MCF2L, APBB1, DFFB, ZNF282, TMEM151B, UBE2M, ARHGAP44, TRIM28, HR, ZDHHC13, ELL, FBRS, LRIG1, FBXL2,
RHOF, PLA2G4C, DCTN2, PRKAR2B, NINJ1, PBX2P1, CPEB1, CACNB3, PKP3, ZBTB48, RPGR, CCNO, ATP5F1D, BTBD2, RALA, RHAG, KAT8, MAGEA10, MAP3K6, ZNF133, FOXJ1, MYBL2, PLEKHA1, CRHR1, TYRO3,
CLEC16A, COL1A1, CHD8, KLC2, EXTL2, PRAF2, GIT1, RAPSN, DGAT1, TNFRSF14, RAB11FIP3, MSL1, DBP, RENBP, HIRA, ABCB6, GNAZ, BBOF1, VSNL1, NT5DC2, SAXO6, CDC42BPB, PRR7, SPRR1B, STAP2,
PRKAR1B, RNF2, ZNF556, GMPR2, RNF123, ARF5, HSF1, ZFYVE9, ATP2B2, SPP1, PPP6R1, PTEN, SLC25A1, ACTR1B, SLC6A8, PDE6D, AHNAK, PLCB2, AGPAT1, LZTR1, SLC25A20, MNX1, ZNF516, ACOX2, LMNB2,
SOX13, ATP8B2, CSPP1, GLI1, SETD1A, SPEF1, PPP4C, CHERP, SEC23IP, VPS13D, LRRC40, DOK4, LIG1, RNF146, ZNF787, PLXNA3, TMSB15A, RHOB, IL15RA, KCTD15, PBXIP1, CYP11B2, MMP11, ILK, HTRA2,
DEPTOR, ARMC9, PRR14, PDE8B, SIX6, GJA1, GOLGA2, RASA3, ZC2HC1A, PKD1, GPNMB, COX8A, ST7, LRRC47, WWOX, GRINA, ELAVL1, ZMYND10, CYP4F12, LSR, KIF5C, NHERF1, RNF115, B9D2, RPS15A,
CEBPB, KMT2B, ARHGEF10L, PSMD3, KCNQ3, SASH1, DHDDS, COL1A2, ZCCHC2, RPP38, LRIF1, APOE, CCS

Decreased expression (531):
GPR75, PLSCR2, QPCTL, ZKSCAN8, ENTPD5, MYH15, CYLC2, RPLP1, RPL31, LINC00588, TNFRSF10B, NME1, ZNF81, OR2B2, CYSLTR1, DRICH1, PPT1, CNPY3, IL37, HERC2P3, CORIN, NEK1, RPLP0, NOX3, USH2A,
NACA, HERC4, BTBD18, EPPIN, TSBP1, ZNF695, OPN1SW, ITGA9, NOCT, HTR2C, GNGT1, ST8SIA3, BRDT, FGF20, BTN1A1, HOXA2, RARS2, H2AP, LDHAL6B, FSCN3, ZP2, OR11A1, CHRNB4, RNF32, DKK2,
TOMM34, PDHA2, CSE1L, KCNH6, MON1B, ACOXL, TASL, GS1-600G8.3, CMKLR2, LPAR2, TNNI3K, TAS2R16, TMOD2, OR3A2, MYEF2, GALR1, ATXN3L, NUP88, HERC3, PPEF1, FGF14, KCNJ9, TAF13, POP4, SLC25A31,
CD19, BMP5, MTMR7, RPGRIP1, IFNA5, ZNF780B, HMBOX1, OTOR, EPHA7, CRISP2, GRIA4, FDFT1, RAB9BP1, GNAT2, SLC35B1, KDM4D, KIF26B, KARS1, MRAP, KCNB2, LPAR4, R3HCC1L, RAB40A, BPNT1, SEMA6D,
POPDC2, LALBA, C2orf42, RAP1A, C22orf31, SMIM2, NEUROG1, ERVMER34-1, GABRR1, DAB1, ADGRV1, CFAP68, RPL30, HRC, CMA1, NUCB2, LLPH, NENF, F2RL3, INSL6, IFNA1, EXO5, STAMBPL1, SLC6A1, PDE6H,
GOT2, CNGA1, TAS2R10, MBD1, CNOT7, SPO11, MORC1, NOL10, SMIM14, TRAPPC8, VENTXP1, CD8B, SH3TC2, AFM, KCNA1, TRIM23, NPVF, SPACA1, PIWIL2, ETNK2, PCDHGC3, CYP2U1, OLR1, RPS29, CCIN,
ZNF80, SPTLC3, TSSK2, NPY2R, MSX2, KERA, PITPNB, RBM22, DLX4, CSN2, RBM34, PDE12, LMO2, MATN3, ZNF674, YIPF4, MCF2, TRAPPC2, ZNF157, TOB1, YTHDC2, TCP10L, GGCT, PAX4, SRD5A3,
CCDC181, SCN11A, KIAA1614, TOX, FAABTP, KRT38, EMP2, SAGE1, PPEF2, LRPAP1, ANKRD7, MYH4, GRK4, LECT2, FAM135A, CAPZA1, GLP2R, ARL15, BLK, RNF125, GRIK1, RPL19, LUC7L3, BPESC1, ICAM4,
FAM76A, TPM1, MAGEB3, GDAP1, GADD45A, DOCK5, PRKN, PDE6C, IL16, PSMG2, DISC1, VHL, ME1, FCGR1A, ADAMTS20, ANKRD40, DIP2A, TRPC5, ARHGAP28, ZNF721, OARD1, PIP, ZNF440, RPS27, ZNF391,
COX7C, SEMG1, ONECUT1, DCC, LRCH1, PNPLA4, PPIA, TXNDC15, PRND, MYLK3, OPRM1, XRCC6, IMPACT, TNP2, UGT8, COL8A2, HAPLN2, ZMPSTE24, MBTD1, PIGG, ELP6, VEZT, RBMXL2, DBF4B, OR2J2,
MBTPS1, LRAT, OR2J3, ATP5PB, DHFRP3, DCUN1D4, CNTN6, TSKS, ITIH4, KNL1, SLC68A1, TAS2R8, GNAT3, PRG4, UBQLN3, ZNF484, NAT8B, H4C1, POLR1B, RAB40AL, COL9A1, TAS2R3, SCN10A, F13B, RHOA,
MAGIX, GHR, EDIL3, ARR3, PMCH, GPX5, POLR2J4, ZFR2, MMP27, ZNF160, CLIC5, GPR176, SCN7A, TLL2, GPR22, PRM1, GNMT, CADM3-AS1, NR2C2, PCDH11X, VPS26A, NGF, MARCHF1, WWP2, CCDC144A,
ZNF652, ACSL6, ABCD2, RPL7A, AMPD1, BRS3, SLC4A10, LATS1, SOX5, TNR, ATP5ME, KLHL29, TLR6, CYB5R2, INSL3, SKIL, IL20RA, FBXO4, MMRN2, DELE1, RPL23AP32, C6, AGBL3, AIPL1, ADCY10,
TEX12, CLEC3B, ZNF214, OR10J1, FRS2, RPL4, RAVER2, MRPL41, TRPM2, CTAGE1, SLC12A1, CSNK1G1, PVT1, ZNF223, ACAN, TFCP2L1, CCDC198, AVPR2, GRHPR, GAB1, HGFAC, CCNK, SCN9A, OPRPN, KRTAP4-7,
TTC28, CTCF, RFPL1, TSSK1B, EMC7, BABAM2, PEX7, CEP295, HRH4, SIGLEC6, RAD21L1, CHML, PHB1, FBXW12, GCM2, PMFBP1, PDC, FGF12, USP53, PPP1R12B, PKD2L2, MSH4, ANKRD36BP2, CHEK2, SPICE1,
CYTL1, ABCA6, PIGK, CLCA3P, KANSL1L, KLHL28, UBE4A, COL9A2, PARD6B, ASCC3, MAB21L1, MCF2L2, SEH1L, GAN, FAM13C, CLN8, ALPK1, RPS25, ZNF492, CYP4A11, PRAMEF12, SCRN3, GABRR2, CNMD, RTRAF,
PRKAA1, SPIDR, FAM114A2, PSME3IP1, OCM2, AP1G1, ARHGAP24, SERPINB13, IMPG1, B3GAT1, GP2, KCNJ10, FBXO22, FAM186A, TCP11, THAP9, NRG1, TLR7, SEMA3A, FN3KRP, FAM13B, ZMYM6, AFAP1, EIF1, GALNT8,
OR1A1, MOG, DMRT1, KCNA2, NSUN7, LIPT1, HFE, LYPLA1, SLC30A1, BMP8B, EMILIN2, VPS50, PREX2, HTATSF1, RPS4X, ATP5F1A, SPIN2A, THNSL2, ZNF221, SNX29, WNT3, GRM8, PMCHL1, STMN1, CBLL1,
PRKAR1A, FRMPD1, HNRNPA2B1, PPP1CC, UQCRB, LRIT1, NR2C1, NACA4P, OR3A1, DYNLT3, TMEM208, ASB9, CETN3, NPHP1, TNIP3, CX3CR1, RASSF8, ZNF611, TBC1D30, PAM, ABI3BP, CSRP3, TBR1, P2RY6, GRM7,
TAOK1, H2BC5, NUDT21, F8, ADAMTS8, SMG7-AS1, ACSBG2, ERP29, UPK3A, SLC7A2, NIN, ZFP69B, AGA, MRPS18C, MYCT1, TMEM144, ACSM1, GYS2, TNFSF15, HOXD1, UXT, IL18, GAD1, PRDX4, TEC,
DYM, TULP2, EXOSC1, RYR3, PLLP, XIAP, PCDHA6, GPN3, PLEKHA8P1, A4GNT, POU1F1, KRTAP9-9, SH2D4A, BAIAP2L2, CLU, ADRB2, ZNF613, IL17B, ATG10, CDC14A, ERBIN, DPYS, XCR1, GDAP2, SH2D3C,
DOK2, C4BPB, PRR4, KIF13B, PURG, AMIGO2
